Organism: Homo sapiens
Source: Enrichr library RNAseq Automatic GEO Signatures Human
Set type: genes differentially expressed between conditions of a GEO RNA-seq study

Up-regulated or higher (250):
FAT2, GARIN4, IER2, ZSWIM6, TUBB4B, NTSR1, FOSB, HPCAL1, IL13RA2, TGIF1, ADGRA3, SESN2, MED26, HES6, POLG2, MAFA, HSPA1B, LSMEM1, RASD1, CDKN1A, H3C15, MYLIP, SAT1, CSRNP1, KLHL21,
CRACR2B, PKIA, VGF, KCTD12, AKR1C2, ARRDC2, RRAD, HMOX1, KLF2, METTL25B, IL33R, SBSN, MMP10, CLDN4, CX3CL1, ADRA2B, THOC6, GPR75-ASB3, TFPI2, SFN, H2AC8, DDIT4, HES1, GEM, IKBKGP1,
PROK2, H2BC7, MT1X, ADPRHL1, NECTIN4, AREG, JUNB, BTG2, RAB44, MMP12, DLL1, PTGR1, GADD45G, KPRP, POLD4, BICDL2, ROBO4, CCDC85B, AQP3, ITPR3, SERTAD1, H3-3B, MAFF, NEB, C9orf152,
H2BC8, XIRP1, NR4A1, LYZ, SPSB1, SNAI1, TMT1B, SMN1, MEDAG, H3C14, MATN4, CHST11, MIDN, BAIAP3, SLCO4A1, SERPINB1, JUND, BAIAP2, CEBPB, PLXNA4, PLAU, HMGA1P1, GUCA1B, CLCF1, SDC4,
RHOB, PYGM, RIMBP3, RP11-309L24.4, ADM, MRNIP, PHLDA1, GPAT3, AMIGO3, SOX8, PLEK2, DDN, IFI30, RP11-779O18.2, B3GALT4, ITGAM, ID1, SH2B3, STC1, UPP1, SLC2A3, CKB, CDKN1C, INSIG1, ARC,
RPL7P19, ITGB2, CCNP, GSR, PLK3, SLC6A15, WNT9A, DUSP2, NDRG1, GADD45B, DISP3, HES4, THBD, ODC1, MAP1LC3B2, MT2A, GFPT2, LYPD3, CLDN6, HCFC1R1, SPRY2, CRISPLD2, PORCN, H1-0, FCGR1A,
HBEGF, ZNHIT2, HBA1, SERPINB10, PLOD2, IL11, PIM3, SPP1, EID3, GCLM, RP11-611O2.3, DUSP1, DHRS2, EREG, LCE1C, MAFB, DPY19L1, SLC5A2, SQSTM1, BHLHE40, RP11-465B22.3, ITGA2, NAB2, TRNP1, HSPA6,
AC027682.1, B3GNT4, PITPNC1, CYP2S1, ETV3, ABCC2, PPP1R15A, EIF4A3, FOS, CIMIP2A, ANGPTL4, LRRC8C, CORO2B, ARRDC4, FCGR1BP, H4C8, PTAFR, TNFSF9, NQO1, PEG10, NPPC, IER5, GALNT12, TUBB3, CDH16,
GCLC, PROSER2, LPAR6, CDK2, PAQR5, NRIP3, SOCS3, H2BC21, H1-2, AC025335.1, TRIM66, RP11-443P15.2, SRXN1, ESM1, C11orf96, RP11-20I23.1, EGR1, CALB2, ZFP36, IFNE, DNAJB1, AKR1C1, MCL1, MMP25, DUSP5,
KRT16, TXNIP, TRIB1, ID2, HMGA1, ASTL, CPM, TAMALIN, CCL3, CD55, AC009060.2, SHISA2, ATF3, IRF7, SDCBP2, C1orf116, H4C15, PFKFB3, TXNRD1, ZNF804A, SLC2A14, CNTF, SIPA1L2, OSGIN1, SLC7A11

Down-regulated or lower (250):
RBMXL1, GBP1, EXTL1, KANK1, RAB23, CNN1, MPZL3, IL6, MYOCD, ARL4C, SP140L, SERTAD4, COL11A1, PTCHD4, PPP1R3C, STING1, JAZF1, GJA5, RASSF2, EDN1, FAM13C, INHBE, SLC8A1, CDC42EP5, DIRAS1,
TMCO4, NLRP10, VLDLR, DMD, SLC14A1, NEDD9, BDNF, ABAT, FIBIN, PDE1C, BDKRB2, SLC7A14, B3GALT2, MSRB3, KCTD20, CDK6, DAAM2, EGF, MTCL1, LSAMP, DGKI, ELL2, CLDN1, XRCC4, GRAMD2B,
FAT4, PKP4, FRMD6, GHR, NRG1, CBS, CCDC81, OSR1, ARSJ, KRT34, ADAMTS15, MOK, SH2D4A, CCDC80, SPEG, PHGDH, PRICKLE1, SCHIP1, GAS1, CITED2, CDC42EP3, SH3RF2, TRIM22, ALDH1L2, PDCD1LG2,
COBLL1, ANK2, ADAMTS5, PITX2, ATP8B1, PLCB4, SCN2A, ALDH1B1, SLC4A4, CDK15, TRIM55, OXTR, PSG6, ACTA2, SCN3A, ADAMTS12, NFATC4, DMPK, DDR2, DRAM1, CCBE1, ARNT2, RGMB, FAM47E-STBD1, KIT,
DAB2, MYPN, SH3D19, TNS3, CNN2, RASGRP1, FERMT2, TANC1, ROR1, BNC2, NAP1L3, LMOD1, MGARP, TGFB1I1, ADAMTS1, ACTG2, TRIB3, NRK, OPHN1, JADE1, STOX2, RAVER2, DIAPH3, ASNS, DAPK3,
TGFB2, FAS, CNTN1, GDF5, TOP2A, MRGPRF, DUSP10, NEXN, SYT16, UGCG, FZD2, ANGPT1, DKK1, ERCC2, MYO1B, SVEP1, ERCC6, HAS2, GASK1B, LMCD1, KRT80, MYBL1, VCAM1, IKZF2, TRIB2,
UBA7, DPF3, AMIGO2, NREP, SHROOM2, MOCS1, KCNK2, GALNT15, GABRA5, PRUNE2, VGLL3, ANLN, CELF2, ANKRD28, TLE4, CAVIN2, PRKCE, INHBB, EPB41L2, MARCKS, RIMS1, INSYN1, FGD4, AURKA, AGTR1,
FBLIM1, NPR3, AC013461.1, EPSTI1, PDE5A, CDK18, IL7R, RHOJ, GRIN2A, PPM1K, TMEM178B, SYNPO2, DHRS3, SEMA3D, SSTR1, SUGCT, CHAC1, PSTPIP2, BMPER, CDH10, GPT2, EPS8L2, NR3C2, WNT5B, THBS2,
KCNN2, PSMC1P1, EPHA5, PIK3R3, KCTD16, SYNE1, TNFSF4, RP11-686D22.7, NCKAP5, CC2D2A, GJA1, CAV1, MACIR, PDE7B, LDB2, C1orf198, SHROOM3, FILIP1L, LAYN, FMN1, POSTN, RNF144B, CLDN11, CHRM2, TRAF5,
SERPINH1, RASL10B, GRPR, IRAG1, KCNJ2, SPRN, HDAC9, TENT5A, SCD5, F3, LMO7, FGF1, BRIP1, PSAT1, CSDC2, KRT19, ALPK2, SRF, CEMIP, QPRT, SP140, PKP2, PAPPA, NGF, GNB4

Gene list: Arv825 Target Genes Senescent GSE140961 1
Study: GSE140961
